# CPC011 A549 6H-tropisetron hcl-10.0

Organism: Homo sapiens
Source: Enrichr library LINCS L1000 Chem Pert
Set type: genes differentially expressed after treatment with a drug or compound
Resource: https://clue.io/

Up-regulated or higher (95):
- PTGDR (prostaglandin D2 receptor)
- NRP1 (neuropilin 1)
- CCHCR1 (coiled-coil alpha-helical rod protein 1)
- AGPAT5 (1-acylglycerol-3-phosphate O-acyltransferase 5)
- PLS1 (plastin 1)
- ATP5MG (ATP synthase membrane subunit g)
- CDC23 (cell division cycle 23)
- APOBEC3A (apolipoprotein B mRNA editing enzyme catalytic subunit 3A)
- ATF5 (activating transcription factor 5)
- CCNB2 (cyclin B2)
- ZNF768 (zinc finger protein 768)
- IL21R (interleukin 21 receptor)
- ATP5PF (ATP synthase peripheral stalk subunit F6)
- ATXN2L (ataxin 2 like)
- HSPA1L (heat shock protein family A (Hsp70) member 1 like)
- FBXL6 (F-box and leucine rich repeat protein 6)
- NPAS2 (neuronal PAS domain protein 2)
- GYPA (glycophorin A (MNS blood group))
- CCDC144A (coiled-coil domain containing 144A)
- BTBD2 (BTB domain containing 2)
- CDC14A (cell division cycle 14A)
- ACAA2 (acetyl-CoA acyltransferase 2)
- DICER1 (dicer 1, ribonuclease III)
- ARID5B (AT-rich interaction domain 5B)
- WSB2 (WD repeat and SOCS box containing 2)
- NPHP4 (nephrocystin 4)
- CCDC59 (coiled-coil domain containing 59)
- NMT1 (N-myristoyltransferase 1)
- PTPRF (protein tyrosine phosphatase receptor type F)
- BCL6 (BCL6 transcription repressor)
- COCH (cochlin)
- WNT7A (Wnt family member 7A)
- CLDN18 (claudin 18)
- PRCP (prolylcarboxypeptidase)
- RRN3 (RNA polymerase I transcription factor RRN3)
- COPZ1 (coat protein complex I subunit zeta 1)
- HS3ST3A1 (heparan sulfate-glucosamine 3-sulfotransferase 3A1)
- DAPK1 (death associated protein kinase 1)
- APOBEC3B (apolipoprotein B mRNA editing enzyme catalytic subunit 3B)
- LAP3 (leucine aminopeptidase 3)
- ATP6V0E1 (ATPase H+ transporting V0 subunit e1)
- XIST (X inactive specific transcript)
- IGF2R (insulin like growth factor 2 receptor)
- POU3F2 (POU class 3 homeobox 2)
- FBLN1 (fibulin 1)
- DPH2 (diphthamide biosynthesis 2)
- TIPARP (TCDD inducible poly(ADP-ribose) polymerase)
- SLC27A3 (solute carrier family 27 member 3)
- DNAJC6 (DnaJ heat shock protein family (Hsp40) member C6)
- GLP2R (glucagon like peptide 2 receptor)
- ALDOB (aldolase, fructose-bisphosphate B)
- CCDC33 (coiled-coil domain containing 33)
- ADAP1 (ArfGAP with dual PH domains 1)
- CD44 (CD44 molecule (IN blood group))
- IGHM (immunoglobulin heavy constant mu)
- HBS1L (HBS1 like translational GTPase)
- AURKA (aurora kinase A)
- C11orf71 (chromosome 11 open reading frame 71)
- ETF1 (eukaryotic translation termination factor 1)
- ARFIP1 (ARF interacting protein 1)
- SLC5A6 (solute carrier family 5 member 6)
- TMEM230 (transmembrane protein 230)
- LGI1 (leucine rich glioma inactivated 1)
- AFF1 (ALF transcription elongation factor 1)
- FLJ42627 (uncharacterized LOC645644)
- ZNF451 (zinc finger protein 451)
- CYP1A2 (cytochrome P450 family 1 subfamily A member 2)
- ASMTL (acetylserotonin O-methyltransferase like)
- BCAP29 (B cell receptor associated protein 29)
- NPY (neuropeptide Y)
- TRIM13 (tripartite motif containing 13)
- FRZB (frizzled related protein)
- ADH5 (alcohol dehydrogenase 5 (class III), chi polypeptide)
- ME2 (malic enzyme 2)
- DYRK1B (dual specificity tyrosine phosphorylation regulated kinase 1B)
- ST3GAL5 (ST3 beta-galactoside alpha-2,3-sialyltransferase 5)
- TAF6 (TATA-box binding protein associated factor 6)
- MSX1 (msh homeobox 1)
- AP1M2 (adaptor related protein complex 1 subunit mu 2)
- CTSE (cathepsin E)
- NTRK2 (neurotrophic receptor tyrosine kinase 2)
- HAUS5 (HAUS augmin like complex subunit 5)
- CCT8 (chaperonin containing TCP1 subunit 8)
- IFNGR1 (interferon gamma receptor 1)
- SORBS3 (sorbin and SH3 domain containing 3)
- SHTN1 (shootin 1)
- CCDC40 (coiled-coil domain 40 molecular ruler complex subunit)
- ANP32A (acidic nuclear phosphoprotein 32 family member A)
- ITGB4 (integrin subunit beta 4)
- BTF3P11 (basic transcription factor 3 pseudogene 11)
- DCP1A (decapping mRNA 1A)
- BABAM2 (BRISC and BRCA1 A complex member 2)
- ELOVL6 (ELOVL fatty acid elongase 6)
- SMYD3 (SET and MYND domain containing 3)
- HLA-DRA (major histocompatibility complex, class II, DR alpha)

Down-regulated or lower (78):
AGPAT1, AGPAT3, AGPAT4, ALDH3A2, ALDOB, ALPG, ALX3, AMACR, ANGPT2, ANKS1A, AQP1, ARHGAP35, ARMC9, ATP6V1C1, ATXN7L1, AZI2, BHLHE40, BRD3OS, C6orf62, CARMIL1, CDHR1, CHD3, CHL1, COL6A2, COLGALT2,
DNAH9, DOCK6, ELAC2, ERLIN1, FDFT1, GAPDH, GDPD5, GJA5, GOLGA2, GTF2E2, GYG2, HAVCR1, HMGCS1, ITGA2B, JAG1, LCOR, LHCGR, LILRB3, NOS3, NPR2, NR2E3, P4HTM, PLXNA1, POP5, PPWD1,
PROS1, PTK2B, PTMA, PVR, RAC2, RFX1, RNASEH2A, RPL39L, SH3BP5, SLC22A1, SLC30A10, SLC38A6, SLC38A7, SPPL2B, SQLE, SRPK3, SYK, ULK2, XBP1, XPNPEP1, ZNF783, ZNF787, ZNF79, ZNF821, ZNF83,
ZNHIT2, ZNHIT3, ZNHIT6
